Organism: Homo sapiens
Source: Harmonizome dataset CM4AI KOLF21J CRISPRi Gene Perturbation Atlas
Set type: gene perturbation
Association: gene-gene perturbation associations by differential expression of gene A following perturbation of gene B
Measurement: gene expression by RNA-seq

Increased expression (208):
KCNAB3, SLC6A4, UCN, OGDHL, KNG1, SDR9C7, SLC16A11, TMEM176B, AKR1C2, CD160, DNAJC5G, ENPP6, FOLR1, MTMR2, MSX2, CKM, CD48, NXPE2, C1orf87, TUBE1, PIGZ, TMEM212, SLC35G5, TMEM151A, GPR151,
LEMD2, MUC20, OXT, TMCO5A, ACOT12, HMX1, CRYAA, LVRN, NMUR1, CRIP1, BHLHE40, BIRC3, HES4, MYBPC3, CXorf65, UCP1, FETUB, SCNN1G, TNFSF10, REN, ARHGEF15, RAMP3, LOC124905976, GGTA1, ODAD1,
GPAT3, C3AR1, ROPN1B, HBG2, CCER2, MGAT4D, SPI1, PPP1R2B, H2BW2, CFAP73, LOC124900192, SPATA31G1, SPATA31F1, PRR20G, LOC122526780, LOC124903233, ZNF593OS, H3-7, MINDY4B, PLN, STX11, TBC1D3L, OR10AG1, UTS2, CELA2A,
GLP2R, TBX6, ARHGEF38, ARHGEF33, RUNX3, MC1R, LRRC70, TMEM115, PRG4, ACSL5, MIOX, FCMR, XKR3, IMPG2, REP15, SLC22A8, CDKL4, LTB, RNF113B, ESAM, CAMK2B, INHA, GOLGA6A, ADAM8, FAM177B,
TRIM50, PCDHGA2, BCO1, KLK11, AQP6, ETNPPL, BTNL2, LMNB2, GAL3ST2, ZSCAN4, BRDT, ERICH3, DYDC1, NLRC3, CEBPE, S100A14, CHRNA6, UTS2B, AMH, GBX1, GBX2, LMX1A, WNT3, C22orf31, SYT5,
GJC2, GOLGA8H, GOLGA8T, MEPE, SERPINB7, GPR146, PRH2, CTSS, NACA2, OR5B2, LHX2, RGS8, LGALS14, SLC25A34, LMAN1L, NLRP14, ROM1, SHBG, SGK2, DSPP, APOL6, CD86, CD8A, SNTN, CACNG3,
ATP6V0D2, FCAR, WNT5A, HEPN1, SERPINC1, MMP12, IRX5, IRX4, IRX1, HSPB8, CCDC83, TPRX1, CYSRT1, LSS, PRSS57, STMND1, POU3F2, AXIN1, FAM81B, RHOJ, EBI3, AURKC, DCAF4L1, ATP6V1H, IDI2,
SNX19, MT1X, TUBGCP4, ELOC, FMNL3, TPST2, SLC9A5, GRM2, MFAP1, LOC102723564, DDX39B, DIAPH1, RTF1, SIL1, KIT, STMN1, ZNF549, ALPL, MRGBP, NOC3L, RNASEH2C, PRKN, IPMK, IFT25, VPS54,
JPT1, FRMPD4, SNRPN, MOXD1, PIGM, HNRNPA3, MZT1, SLC36A4

Decreased expression (77):
SMIM45, PTX3, ZNF668, HAUS4, NOTUM, S100A2, LGR5, ZFYVE28, MYO16, KANSL1, NRG2, CD101, TNMD, FGF20, HTR6, POU2AF3, CFAP119, INKA1, TRPC7, RSPH4A, HSPB6, DEDD2, POLR2J2, ZBTB16, SPMIP9,
MEP1B, KLHL32, IFITM10, MST1R, SLC38A6, TMEM139, TULP2, URI1, ZNF703, GET4, CHN2, C11orf96, CARD6, DACT3, FCER1G, TMEM45B, CASR, TGM2, LIMS2, SPATA12, KLK15, ZNF532, ANKRD17, LCOR, SPARC,
CSGALNACT2, ESYT1, OPLAH, TP53INP1, NFATC1, FOXP1, HTR7, ACTRT3, ZDHHC4, BTD, CRTC2, ATM, PTPRE, SMPD2, BDNF, CCDC30, FMN2, TNFRSF10C, FARP1, COPB1, TIMP3, ZXDB, PRKAG2, UNC5B, MARCHF4,
PIGBOS1, HDAC9

Gene list: CRIP2
cysteine-rich protein 2. This gene encodes a putative transcription factor with two LIM zinc-binding domains. The encoded protein may participate in the differentiation of smooth muscle tissue. Alternative splicing results in multiple transcript variants. [provided by RefSeq, Aug 2012] (NCBI Entrez Gene Database, 1397)
